Organism: Homo sapiens
Source: Enrichr library LINCS L1000 Chem Pert
Set type: genes differentially expressed after treatment with a drug or compound
Resource: https://clue.io/

Up-regulated or higher (31):
- ABR (ABR activator of RhoGEF and GTPase)
- ADH5 (alcohol dehydrogenase 5 (class III), chi polypeptide)
- ADRA2B (adrenoceptor alpha 2B)
- AKR7A3 (aldo-keto reductase family 7 member A3)
- ATP2A3 (ATPase sarcoplasmic/endoplasmic reticulum Ca2+ transporting 3)
- BTBD2 (BTB domain containing 2)
- CD80 (CD80 molecule)
- CD93 (CD93 molecule)
- CNPPD1 (cyclin Pas1/PHO80 domain containing 1)
- CXCL2 (C-X-C motif chemokine ligand 2)
- CXCR5 (C-X-C motif chemokine receptor 5)
- FOXI1 (forkhead box I1)
- FRMPD4 (FERM and PDZ domain containing 4)
- FRS2 (fibroblast growth factor receptor substrate 2)
- H2BC8 (H2B clustered histone 8)
- INVS (inversin)
- KBTBD11 (kelch repeat and BTB domain containing 11)
- LAMP2 (lysosome associated membrane protein 2)
- MAPKBP1 (mitogen-activated protein kinase binding protein 1)
- NOP14-AS1 (NOP14 antisense RNA 1)
- OLFML2B (olfactomedin like 2B)
- PCBD1 (pterin-4 alpha-carbinolamine dehydratase 1)
- POGLUT2 (protein O-glucosyltransferase 2)
- POLB (DNA polymerase beta)
- PRAMEF11 (PRAME family member 11)
- RBKS (ribokinase)
- RNF34 (ring finger protein 34)
- TJAP1 (tight junction associated protein 1)
- TRIM13 (tripartite motif containing 13)
- UBR7 (ubiquitin protein ligase E3 component n-recognin 7)
- ZNF10 (zinc finger protein 10)

Down-regulated or lower (44):
- PVR (PVR cell adhesion molecule)
- ABCA6 (ATP binding cassette subfamily A member 6)
- APMAP (adipocyte plasma membrane associated protein)
- CD7 (CD7 molecule)
- GAPDH (glyceraldehyde-3-phosphate dehydrogenase)
- B4GALT7 (beta-1,4-galactosyltransferase 7)
- EPB41L1 (erythrocyte membrane protein band 4.1 like 1)
- HLA-DRA (major histocompatibility complex, class II, DR alpha)
- CLDN7 (claudin 7)
- API5 (apoptosis inhibitor 5)
- NR3C1 (nuclear receptor subfamily 3 group C member 1)
- ATRX (ATRX chromatin remodeler)
- BCAT2 (branched chain amino acid transaminase 2)
- OSM (oncostatin M)
- PTPRC (protein tyrosine phosphatase receptor type C)
- CEP97 (centrosomal protein 97)
- NR2E3 (nuclear receptor subfamily 2 group E member 3)
- COCH (cochlin)
- APEH (acylaminoacyl-peptide hydrolase)
- CASKIN2 (CASK interacting protein 2)
- EIF3M (eukaryotic translation initiation factor 3 subunit M)
- TMEM230 (transmembrane protein 230)
- NRIP1 (nuclear receptor interacting protein 1)
- CDKN2D (cyclin dependent kinase inhibitor 2D)
- E2F4 (E2F transcription factor 4)
- ARHGAP35 (Rho GTPase activating protein 35)
- CDC14B (cell division cycle 14B)
- GTF2E2 (general transcription factor IIE subunit 2)
- CIB2 (calcium and integrin binding family member 2)
- CREBL2 (cAMP responsive element binding protein like 2)
- ENPP1 (ectonucleotide pyrophosphatase/phosphodiesterase 1)
- DTNA (dystrobrevin alpha)
- ITCH (itchy E3 ubiquitin protein ligase)
- COL6A1 (collagen type VI alpha 1 chain)
- BLVRA (biliverdin reductase A)
- ABCA5 (ATP binding cassette subfamily A member 5)
- HAVCR1 (hepatitis A virus cellular receptor 1)
- GULP1 (GULP PTB domain containing engulfment adaptor 1)
- HBB (hemoglobin subunit beta)
- HNRNPL (heterogeneous nuclear ribonucleoprotein L)
- VIPAS39 (VPS33B interacting protein, apical-basolateral polarity regulator, spe-39 homolog)
- CEP135 (centrosomal protein 135)
- ABHD2 (abhydrolase domain containing 2, acylglycerol lipase)
- AKR1C1 (aldo-keto reductase family 1 member C1)

Gene set: CPC001 HA1E 24H-isoflupredone acetate-10.0
